Organism: Rattus norvegicus
Source: Enrichr library DrugMatrix
Set type: genes differentially expressed in rat or human cells and tissues after a compound
Resource: https://ntp.niehs.nih.gov/drugmatrix/

Up-regulated or higher (309):
Abhd17c, Acaa1b, Acadl, Acadvl, Acd, Acsl4, Acta2, Adamts1, Adh1c, Akr7a3, Amhr2, Ammecr1l, Anapc2, Anxa1, Apcs, Apoe, Apoo, Appl1, Aqp7, Arf4, Arid2, Aspa, Atf3, Atp5f1d, Atp6v0b,
Atp6v1a, Atp6v1c1, B3galnt1, Bkgd, Bsg, Btg2, C5h1orf210, Ca2, Camta2, Canx, Card19, Cbr4, Ccl20, Ccl6, Ccn2, Ccng1, Cd47, Cd53, Cd63, Cdc42, Cdc50a, Cdk1, Cdk19, Cdo1, Cebpd,
Ces1c, Chd7, Chka, Cib1, Cipc, Cisd1, Cks2, Clk4, Cltrn, Cmbl, Col4a5, Comt, Cox14, Cox7a2l, Cp, Crb3, Crem, Crym, Cryz, Csrp1, Ctsd, Ctsl, Cxcl10, Cxcl11, Cyb5b,
Cyp2e1, Dao, Dcn, Ddc, Ddi2, Decr1, Defb1, Degs1, Dnaja2, Dnajb3, Dnpep, Dohh, Dpp7, Dstn, Dusp11, Dusp7, Eif2s2, Eif4a1, Eif5, Emc3, Emc6, Enpep, Epb41l5, Ephx1, Eps8,
Erp29, Etf1, F3, Faap20, Fads3, Fgf9, Fgl2, Fkbp5, Fmo1, Fos, Fuca1, G0s2, Gadd45a, Gal, Gar1, Gatm, Gbe1, Gclc, Gda, Gdf15, Gdi2, Gem, Gemin6, Ggh, Gk,
Gldc, Glrx3, Glul, Gnmt, Gnpnat1, Gprc5c, Gpx3, Grhpr, Grpel1, Gsta2, Gsta3, Hadhb, Hbs1l, Hmga2, Hprt1, Hspa5, Hspe1, Hypk, Iah1, Idh3g, Ifrd1, Igfbp3, Ilk, Inmt, Irak2,
Irf1, Itm2c, Itprid2, Ivd, Kdelr1, Kif21a, Klc4, Klf4, Klf6, Klf9, Kmt5a, Lamp2, Lamtor1, Ldha, Ldhal1, Lmbrd1, Lmcd1, LOC100912041, LOC120101643, LOC685548, Lrpap1, Ltap1, Lypla1, Lyz2, Maf,
Manba, Mat2b, Mccc1, Mdh2, Mgat1, Mgmt, Mgst1, Minpp1, Mrpl16, Mrpl28, Mrpl9, Mrps31, Mrps7, Msmo1, Msrb1, Nat8f3, Ndel1, Ndfip1, Ndrg1, Ndufa3, Ndufa5, Necap1, Nfe2l2, Nipsnap1, Nit1,
Nlrp6, Nr1h4, Nsmce2, Nubp1, Odc1, Os9, Pawr, Pbld1, Pccb, Pck1, Pgam1, Pgcka1, Plat, Pnrc1, Polr1c, Ppfia4, Prdx1, Prkd3, Psma2, Psma6, Psmb7, Psmd5, Psmd6, Psme1, Ptcd3,
Ptgds, Pttg1ip, Rab11a, Rab29, Rapgef5, Rarres2, Rassf1, Rela, Ren, Resf1, RGD1563521, Rhoa, Rhoc, Rin2, Rnf128, Rnf19a, Rpl12, Rpl23, Rpl39, Rps10, Rps20, Rraga, Rrp1, RT1-Da, Sar1b,
Sdcbp, Sdhb, Selenof, Selenop, Selenow, Serp1, Sertad1, Sft2d1, Slc25a4, Slc25a45, Slc37a4, Slc38a2, Slc7a12, Slc7a7, Slc7a9, Smad5, Snx5, Sod2, Spp2, Srsf11, Srsf5, St3gal6, Sub1, Suclg1, Sult1c2a,
Syncrip, Tagln2, Tbca, Timm23, Tmbim6, Tmed7, Tmem252, Tmem256, Tnfrsf12a, Tnfsf12, Tnfsf13, Tpd52l2, Tpm4, Trpc4ap, Tsc22d1, Tst, Txndc12, Ubald1, Ube2b, Ube2g2, Ubl3, UGT1A6, Upp1, Uqcrc2, Utp3,
Vmp1, Vps29, Wbp11, Wfdc2, Ybx3, Yipf5, Yrdc, Ythdf3, Zfx

Down-regulated or lower (291):
Aadat, Abcc4, Abhd14a, Abhd14b, Acadm, Acox1, Acss2, Acy1, Aifm1, Ak3, Akap17a, Akr1b1, Akt1, Akt2, Anpep, Anxa5, Ap1ar, Apoc1, Arhgef18, Atp1b1, Atp5f1a, Atp5f1c, Atp5mc1, Atp5mc2, Atp5mc3,
Atp5mf, Atp5po, Atp6v0e2, Atrnl1, Bach1, Bcap31, Bri3, Brox, Bud31, C13h1orf115, C1qc, Cbs, Ccdc47, Ccdc59, Ccdc86, Cela1, Cfl1, Chchd3, Chd8, Chpt1, Cisd3, Clcnka, Clta, Cnot10, Cops2,
Cops6, Copz1, Coq8b, Cox5a, Cox7b, Cpt1a, Crat, Crtap, Cryab, Ctbp1, Ctsh, Cul3, Cux1-ps1, Cxcl12, Cxxc5, Cycs, Dapk1, Dcakd, Dcxr, Dgkg, Dpys, Dusp3, Eci3, Eef2, Egf,
Eif3h, Epcam, Esd, Espn, Etfb, Ethe1, Ewsr1, Ezr, Fam120a, Fem1b, Fhl2, Flna, Fmo3, Fst, Fth1, Fxyd2, G6pc1, Galnt11, Gamt, Glb1, Glmp, Glod5, Gstp1, Gtf2h2, Gtf2h5,
Gucy1b2, H1f0, Haao, Hacl1, Hadh, Hand1, Hao2, Hbp1, Hcfc1r1, Hk1, Hmgb1, Hmgn1, Hmgn3, Hnrnpk, Hnrnpm, Hopx, Hp, Hrg, Hsbp1, Hsd11b2, Hspb6, Ibsp, Id2, Id3, Igfbp5,
Immt, Ip6k1, Irak1, Irf2bpl, Jpt2, Kank1, Khk, Kiaa1191, Klc1, Klc2, Krt7, Lactb2, Lad1, Larp4b, LOC100125365, LOC690109, Lrp2, Lrpprc, Ltbp4, Manbal, Med24, Micos10, Mif, Mpp1, Mpst,
Mrfap1, Mrpl18, Mrpl27, Mrpl30, Mrps16, Mterf4, Mtmr11, Mxd4, Myadm, Myh9, Ndufaf8, Ndufb10, Ndufb7, Ndufs2, Ndufv2, Nedd4l, Nherf1, Nid2, Nisch, Nlgn2, Nme3, Nnt, Notch2, Nptxr, Nrep,
Nudt4, Ola1, Osbpl9, Osgin1, P4hb, Pabir1, Pacc1, Pacsin2, Pah, Pan3, Papss1, Park7, Pecr, Pgk1, Phpt1, Plau, Plod2, Plpbp, Plpp3, Pmpca, Polr2f, Pon2, Popdc2, Ppfibp1, Ppp1r1a,
Ppp2cb, Prkar2a, Prph, Prss8, Psat1, Psmd2, Ptpn11, Ptpn21, Pts, Pxmp2, Pyroxd2, Rap1gap, Rbm39, Rere, RGD1561181, RGD1564906, Rida, Rnaset2, Rnf130, Rnpep, Rpl10, Rpl10a, Rpl29, Rpl32, Rpl6,
Rps11, Rps15, Rps19, Rps3a, Rps6, Rps8, Rpsa, Rras2, Rreb1, S100a1, S100a4, Samm50, Sccpdh, Scnm1, Selenbp1, Septin4, Sert1, Sgta, Slc22a12, Slc22a2, Slc25a10, Slc25a3, Slc25a33, Slc29a3, Slc35b2,
Slc39a8, Slc3a1, Smim7, Snrnp27, Snw1, Snx3, Son, Sostdc1, Spop, Spp1, Stard7, Stmn1, Stmp1, Tacr1, Tff3, Tgm2, Tgoln2, Timm8a1, Tln1, Tmed9, Tmem150a, Tns1, Tpcn1, Trio, Tubb4b,
Txn1, Txnip, Ugdh, Umod, Upb1, Uqcrh, Use1, Vdac2, Vdac3, Vrk3, Wsb2, Xpo1, Xylb, Ybx1, Ywhah, Zfp36l2

Gene set: Acarbose-2000 mg/kg in Water-Rat-Kidney-3d
